Gene set: CPC007 HT29 24H-ncgc00183243-01-10.0
Species: Homo sapiens
Database: Enrichr library LINCS L1000 Chem Pert
Set type: genes differentially expressed after treatment with a drug or compound
Resource: https://clue.io/

Up-regulated or higher (42):
ANK3, ANKRA2, ARID4B, ASAP2, ASB4, CCHCR1, CIB2, CNOT3, CNOT8, DDX31, DTX2, ERG, HLTF, HUNK, IDUA, IFI44L, IFT81, ITGA2B, KAZALD1, L1CAM, LAMB4, MARS1, MTCL1, NRXN2, PIH1D1,
PLP1, PLSCR2, PLSCR4, PLXDC1, PLXNA1, RFPL2, RFX1, RPL18, SLC22A1, SLC29A1, SLC30A10, SOD2, SPINK2, SRC, SSTR3, TM4SF1, TMT1A

Down-regulated or lower (27):
HEMK1, COL4A3, PCM1, C2orf68, SPAG7, DHRS12, KDSR, BRCA2, DSN1, CD320, AQP7, COMT, GLP2R, NFKBIA, CHP2, LHX1, GYG2, ARL3, ASGR2, CBLB, ABCC5, ASPH, DKFZP434A062, HFE, GTF2E2,
ARL4C, HEXIM1
